Set: LJP006 HS578T 3H-KIN001-043-10
Species: Homo sapiens
Database: Enrichr library LINCS L1000 Chem Pert
Set type: genes differentially expressed after treatment with a drug or compound
Resource: https://clue.io/

Up-regulated or higher (37):
- AOC1 (amine oxidase copper containing 1)
- BHLHE40 (basic helix-loop-helix family member e40)
- BST2 (bone marrow stromal cell antigen 2)
- CD48 (CD48 molecule)
- CDKN2A (cyclin dependent kinase inhibitor 2A)
- CEACAM5 (CEA cell adhesion molecule 5)
- CEBPA (CCAAT enhancer binding protein alpha)
- COL11A1 (collagen type XI alpha 1 chain)
- CXCL13 (C-X-C motif chemokine ligand 13)
- DDIT4 (DNA damage inducible transcript 4)
- FBLN1 (fibulin 1)
- FLNB (filamin B)
- FOLR1 (folate receptor alpha)
- IKZF1 (IKAROS family zinc finger 1)
- ITGB2 (integrin subunit beta 2)
- LAPTM5 (lysosomal protein transmembrane 5)
- LCP1 (lymphocyte cytosolic protein 1)
- LGALS3BP (galectin 3 binding protein)
- LPAR2 (lysophosphatidic acid receptor 2)
- MMP12 (matrix metallopeptidase 12)
- MMP9 (matrix metallopeptidase 9)
- NEFH (neurofilament heavy chain)
- NGRN (neugrin, neurite outgrowth associated)
- PER3 (period circadian regulator 3)
- PLAC8 (placenta associated 8)
- PRR15L (proline rich 15 like)
- PVALB (parvalbumin)
- RETREG1 (reticulophagy regulator 1)
- SLC2A5 (solute carrier family 2 member 5)
- SLC39A14 (solute carrier family 39 member 14)
- SPP1 (secreted phosphoprotein 1)
- STK10 (serine/threonine kinase 10)
- TFPI2 (tissue factor pathway inhibitor 2)
- TIPARP (TCDD inducible poly(ADP-ribose) polymerase)
- TMPRSS2 (transmembrane serine protease 2)
- TSPAN1 (tetraspanin 1)
- TSPAN8 (tetraspanin 8)

Down-regulated or lower (64):
ABLIM1, AMIGO2, ARID5B, ATP2B1, AUTS2, BTG1, CAMK2N1, CCL2, CD200, CD9, CDC25A, CDC42EP3, CEMIP2, CHIC2, CXADR, CYB5R2, DACH1, DDX21, DKK1, DUSP6, EDN1, EFHD1, EMP1, ENC1, FRY,
H4C3, HSPA1A, HSPA8, IER3, IL1R1, JUN, KLF6, KLHL9, KRT23, KRT5, KRT6B, MAFF, MAN1A1, MAP7, MCL1, MYC, NRGN, NTRK2, OAT, PELI1, PPP3R1, PRKCH, PRPF4, PSRC1, QPCT,
RCAN1, RHOB, RRM2, SGK1, TFAP2C, TGFBR3, TGIF1, TLR4, TRIB2, UCHL1, UGCG, WEE1, YWHAE, ZFP36
